Organism: Homo sapiens
Source: Enrichr library L1000 Kinase and GPCR Perturbations
Set type: genes differentially expressed after knockdown, knockout, mutation or overexpression of the named gene
Resource: https://clue.io/

Up-regulated or higher (300):
SETD4, ADAMTS8, SLC19A4P, ELL, CYP2D6, MAPK11, PCDHB17P, TMEM59L, CACNA1G, EGFR, SP3P, MAU2, OR5I1, CT55, HR44, GPR27, ZNF34, CDH20, GNAT1, EXOC7, CHRNE, LCOR, PPIEL, CFAP410, TTC22,
CHRNA4, ZFTRAF1, IFNA5, RNF40, PRDM5, GIPR, TAF1C, TACR1, GNL3LP1, CC2D1A, SLC16A8, BEGAIN, SNTB2, LOC440792, PRAMEF10, TMSB10, MTNR1B, DAB1, HCFC1, MAGEB3, MAML3, OR6A2, GCKR, CRYBG2, ALPI,
FGF6, RGR, RALGDS, SH2B1, OR1E1, SPG7, LRRC14, SLC4A5, MEAK7, IMPG1, OTOF, PDGFB, MLN, PIWIL2, PAPOLB, SLC34A1, OPRD1, NPY4R, NTN3, HSF4, OSBPL7, RPL18, TMEM94, PRDM9, ARHGAP1,
LINC02249, GPR45, PCDHA3, PAWR, AP3B1, SORCS3, VPS11, IGH, HLA-DOA, CBLIF, CPLANE2, TRIM66, ZNF75D, CDK13, ALX3, MCF2, OBP2A, PICK1, KCNQ4, DNAJC28, PHKG2, GLRA1, GSC2, DIAPH3, PPP4R4,
BCL2L10, CLTC, SIGLEC8, BAZ2B, MON1B, PRDM13, KRT37, LOC257152, GRIA1, CACNG2, C6orf47, RCVRN, LOC400084, POU3F3, GPR157, TRAPPC9, PREP, GRM5, KLHL35, GJA5, ASB1, MCM3AP, GUCY2C, GJA9, U2AF2,
ZNF81, GPR75, CALCR, CACNG5, TULP1, C3orf36, RAPSN, CASP5, PBOV1, DRD2, PTPN21, HCG4B, VWA7, SGSM3, MTNAP1, DPAGT1, EML2, ZNHIT2, GRM8, CPSF1, SGK2, NIPAL3, PRX, SCAND2P, GLP1R,
ZNF205, ZBTB7C, ZNF221, CEBPB, P2RX6, TRPC7, KCNH6, SCARB1, MAST2, WRNIP1, CRTC1, PRRG3, OR7A10, SHH, TMEM74B, LARP4B, ELAC2, SHC3, EXTL1, SCN2B, AVPR1A, TNR, SOX15, SGSH, ATP2B3,
KCNE2, CADM4, ZNF79, CUL7, PRMT2, PDE12, FASTKD4, LIMD1, GPR4, IFNA6, CCDC121, AFDN, NCR1, SLC12A9, YY2, RARS2, PURG, CLUH, KCNC4, ONECUT1, CRHR2, CDC42EP2, TIMP1, HTR7, PAX3,
LOXL3, MYO1B, LOC100131510, CLCN2, STMN3, EXOSC1, DRD3, SRSF5, NRIP2, SLC25A42, KIAA1654, PKD2L2, CHRNB4, SUGP1, GPR31, DST, RPS15, GPR15, KIF25-AS1, DLX4, HIC1, PAX4, ZNF205-AS1, KISS1, GABARAPL3,
NXF1, LZTS1, ZCCHC14, CACNA1B, HLA-DRB6, MVK, TMPRSS15, TRAF2, ALK, SCLY, HNF4A, PAX1, TNPO2, FSCN2, CELF1, LDAF1, NSUN7, TRIM15, FBXW10B, URB1, GRIK4, PCDHA2, FOXL1, ZZEF1, COL19A1,
OR7C1, HEXA-AS1, ODAD2, SEMA6B, KCNV1, SAA3P, MYBBP1A, DKFZP434A062, PCYT1B, TRPC5, LOC100130741, NEURL1, LYPLA2, PITPNM3, ZNF112, TAS2R7, EPHA5, ATG4B, IST1, SLC18A3, PVT1, MAPK4, IFT54, MYH14, PDE7B,
MGC4859, JPH2, EVX1, PPARA, CACNA1C, ADAM18, ADGRD2, HNF1A, REEP2, MYO7A, TNKS, HOXB1, POLM, MGC2889, FCGR1A, LFNG, SLC67A1-AS, GGTLC2, MAPK8IP1, JAK3, GPX5, KCNA10, NEU2, TRAV8-3, PAQR5

Down-regulated or lower (300):
CACTIN, RPL35A, ZNF208, CHTOP, MYNN, PPIA, CYP2A7P1, ANXA2P3, PRKAR2A, NUDT2, CBX2, ABI2, KEL, RUNX2, ERICH1, BRAF, AVP, USP15, YIPF6, IARS2, PRKN, CYP20A1, ATP11A, GLB1L, TAF9B,
N4BP3, NKX3-2, UCP3, CHMP4A, FLJ21369, GON4L, ST3GAL2, YJU2, NRF1, TFDP3, GPR135, ZBP1, FAM66D, DCTN2, NME1, POM121, CEP135, VEZT, BRD7P3, OR10C1, FCN2, C3orf18, C1orf50, RPL9, GRM3,
CCDC85B, CRYBA1, SNX4, ASPSCR1, ARNT, BTBD7, OPRM1, TRNAU1AP, GALK1, ASB8, DGKE, NAA80, SLC35A2, WNT16, RPL36A, RPS19, RPS15A, CST8, NUDT7, NUP54, NEUROD6, SOCS7, ATP5PO, TEDAR, LCMT2,
IBA57, COX5A, BUB1, ACTG1, SPACA1, RAD51, NFKB2, NDUFA2, BNIP1, SBNO1, RRAGA, TPT1P8, FAM114A2, GNAO1, HIVEP3, PKNOX1, EFCAB11, CCIN, GZMM, ULBP1, H3C7, ZCCHC4, PCIF1, MTSS2, MIF,
PDCL, RANBP1, TAL1, LY6G6E, PHC3, PHTF2, MRPL3, RPL27, PART1, ZNF335, ZKSCAN3, NCAPH2, SKIL, RPS12, LINC01565, ST8SIA2, MAP2K2, ZNF639, CCDC28B, RPS10, G6PD, WDR55, MYL5, OTUD7B, SPAG5,
BMP6, NOL10, ZNF821, WNT7A, ENTPD7, BRSK2, PEX5, C1QBP, TRAFD1, TADA3, OAZ1, TINF2, LAMA1, SMARCB1, PAFAH1B2, KIF24, RPSA, KIR2DS5, UNKL, N4BP2L2-IT2, TAAR2, RPS20, CNOT9, OR2H2, RPL17,
CEP97, RPL30, SNRPD2, RPL21, SETMAR, EIF2B5, TNP1, TAB2, ENSA, PELP1, PFDN4, NDUFB6, PDAP1, FZR1, KCNA4, ART4, MATN1, GFOD3P, POLR3F, MINAR1, PSMD4, UNC45A, DYM, SLC24A1, GAPDH,
RPS24, KLK15, ADAM10, ZBTB22, KPNA1, ATP6V0A2, RPS27, FOXN2, LPAR4, COQ7, HABP4, ADAMTSL4, CDK7, RPS7, CCDC57, BRAP, TPI1, PAPPA2, KIR3DX1, HJURP, ACTL7B, SLC66A1, PSMB6, CDK17, TNFRSF9,
TPT1, GPR32, B4GALNT1, KCNA2, SLCO1A2, ATAD5, MAZ, CCDC88A, IL37, THOC5, PDLIM7, KRT38, LOC202181, GEMIN2, PCDHGA9, FGF17, LDHC, USP49, XAB2, FGF18, RPL7, CRYGD, TBPL1, RAD54L2, TTI2,
RPL24, FAM110D, ZC3H7B, RPS23, H4C1, MAP2K7, CREB3, SBF1, GMEB1, AP2S1, PFKFB4, APPL1, TOP3A, PRKAG2, PIN1P1, HNRNPUL1, STX2, SP1, PMF1, MTMR8, DAZAP1, STEAP1B, PKD2L1, KCNA3, SEC22A,
PDS5A, MYCNOS, PLK4, LINC00474, TAF5, DARS2, ATP5ME, SHMT2, UBA3, MED8, AP4S1, DUSP21, DALRD3, MOSPD3, ASB7, RPS4X, ZSCAN12, RPN1, C13ORF41, RNF2, KDM4C, ACAA1, RPL39, OXCT2, KCNK7,
BLVRA, NACA2, PCMT1, LENEP, TUSC2, SIKE1, AKAP4, SNN, BLOC1S1, SNRPG, ORMDL2, ZNF467, VIPR2, LOC100127886, PON1, GLUD2, ZNF484, QRICH1, CDKL2, DNAH3, DCAF1, TEX41, UFD1, TMA7, ACOT8

Gene list: NTRK3 knockdown 96h A549
